Organism: Homo sapiens
Source: Harmonizome dataset Tahoe Therapeutics Tahoe 100M Perturbation Atlas
Set type: drug perturbation
Association: gene-drug perturbation associations by differential expression of gene following drug perturbation
Measurement: gene expression by RNA-seq

Increased expression (100):
SACK1A NDRG1 EGFR BAIAP2L1 MYH9 HSP90B1 FLNB ITGA2 TMSB10 TXNIP RPL37A TXNRD1 LAMA4 LAMC2 DHRS9 SRRM2 GAPDH VIM APLP2 KLK10 RPS3 EXT1 MAP4K4 IGFBP3 CALM2
LRRFIP1 TPM3 TM4SF1 ARPC1B ATP2B4 GOLGB1 FTL LAMB3 RPS12 MXD1 CD44 HIVEP2 ENO1 YWHAB S100A11 MYL6 DSPP EZR RPL31 IFI6 CAP1 SLC35F3 RPLP2 PLEC LDHA
ABTB3 TNIP1 RPS27A PKM LMO7 ARPC2 ASPH P4HB HM13 UBC RPS8 FAM107B MSN GBE1 ZSWIM6 DOCK5 RPS27 RPS13 B2M NPSR1 PDE4D RPS17 TGM2 MAML2 CLMP
UPP1 LPP HSP90AB1 CHST11 NCOR2 AKAP12 AKAP9 CEACAM6 FNDC3B RALGPS2 SKAP2 NAP1L1 RPS6 ARHGAP42 BMP6 EFNA5 ZBTB20 DIAPH2 ANKIB1 MCL1 LOC112694756 BNIP3L SMAD3 GUK1 OSMR

Decreased expression (100):
ITGB1, GPRC5A, GLS2, CD55, HMGA1, TSC22D2, SLC20A1, ARL6IP1, S100A4, CDH17, ARPC1A, LMTK2, ITGA6, VCL, FOSL1, ADAM9, ERO1A, NPC1, FOXO3, YWHAZ, OSBPL3, ETS1, PDLIM5, MATR3, B4GALT5,
SPAG9, EPS8, PRSS3, VEZT, LY6E, AP3S1, TAX1BP1, PTPN12, KIF5B, TRA2A, TMEM41B, NPAS2, CCNL1, S100A6, SAMD4A, CORO1C, MYO6, RHPN2, TMEM164, KCMF1, MCU, EPCAM, ANLN, MARCHF6, SEPTIN7,
TNFRSF10D, CDC42SE2, FGD4, WASF2, PABPC1, PARD3, SEM1, TAF1D, NAMPT, NCOA3, FGD6, HPCAL1, RBPJ, NPTN, AGFG1, PUM2, NEK7, ZMYM2, BCL2L1, RBM39, EPHA2, RICTOR, NOS1AP, ROCK2, TMC7,
HMGCS1, UGCG, TUFT1, RTN4, RCOR1, RAP1B, PON2, CHD1, RAB7A, PTPRR, PROSER2, USP3, STRN3, NRIP1, CUL3, HYCC2, KHDRBS1, FAM133B, LDLR, HIBADH, CAB39, PPP2R2A, RLF, THOC2, ATAD2B

Gene set: Minodronic acid_AsPC-1
Minodronic acid perturbation in AsPC-1 cell line (Tahoe Therapeutics)
